Gene set: Rimonabant (Hydrochloride)_A-172
Species: Homo sapiens
Database: Harmonizome dataset Tahoe Therapeutics Tahoe 100M Perturbation Atlas
Description: Rimonabant (Hydrochloride) perturbation in A-172 cell line (Tahoe Therapeutics)
Set type: drug perturbation
Association: gene-drug perturbation associations by differential expression of gene following drug perturbation
Measurement: gene expression by RNA-seq

Increased expression (100):
KCNMA1, FBN1, ABCA1, OGA, HSPA5, FNDC3B, AKT3, UBC, PTMA, DLG1, ATP13A3, LOXL2, SQSTM1, COL3A1, MT2A, SOD2, TNIP1, SBF2, TNFRSF10B, COL1A2, P4HA1, KDM3A, NAP1L1, GPC6, DPYSL3,
WDFY1, NAV2, SERPINE2, AUTS2, ELL2, KLF7, DCBLD2, SCD, NT5C2, STC1, GOLGA4, GLS2, SH3BP5, OPTN, CYLD, SPTBN1, TRIO, APP, BNIP3L, RHOBTB3, MXI1, FMNL2, IQGAP1, ANKRD10, HIP1,
WTAP, ESYT2, FLNB, PSD3, XPO1, NAMPT, HELZ, INSIG2, DENND5A, ADAM17, RNF24, MARCHF6, MLLT10, ARRDC3, SLC22A23, RICTOR, SEPTIN9, WSB1, SETD5, LUC7L3, HSP90AB1, EGLN1, ZNF292, CD109, MYH9,
COL5A2, RNMT, RAB1A, HNRNPH1, NGLY1, NHS, HIVEP2, ZEB1, SSBP2, ARL15, SLC25A37, DCAF6, P4HA2, DDIT4, RNF145, TRPM7, SDC4, YEATS2, PDK3, FNIP1, TMOD1, AHNAK, PICALM, WAC, NPEPPS

Decreased expression (100):
- IGFBP3 (insulin like growth factor binding protein 3)
- PODXL (podocalyxin like)
- ADAMTS6 (ADAM metallopeptidase with thrombospondin type 1 motif 6)
- SPARC (secreted protein acidic and cysteine rich)
- VIM (vimentin)
- CDH13 (cadherin 13)
- MAP1B (microtubule associated protein 1B)
- KCNQ5 (potassium voltage-gated channel subfamily Q member 5)
- FN1 (fibronectin 1)
- TMSB10 (thymosin beta 10)
- COL5A1 (collagen type V alpha 1 chain)
- ABI3BP (ABI family member 3 binding protein)
- CACNA2D3 (calcium voltage-gated channel auxiliary subunit alpha2delta 3)
- NAV1 (neuron navigator 1)
- SUCNR1 (succinate receptor 1)
- SLC39A11 (solute carrier family 39 member 11)
- EGFR (epidermal growth factor receptor)
- SAMD9 (sterile alpha motif domain containing 9)
- ZC3HAV1 (zinc finger CCCH-type containing, antiviral 1)
- ABL2 (ABL proto-oncogene 2, non-receptor tyrosine kinase)
- DIRAS3 (DIRAS family GTPase 3)
- PRSS23 (serine protease 23)
- SORBS2 (sorbin and SH3 domain containing 2)
- EFNA5 (ephrin A5)
- PBX3 (PBX homeobox 3)
- DGKG (diacylglycerol kinase gamma)
- TAGLN2 (transgelin 2)
- FLT1 (fms related receptor tyrosine kinase 1)
- IFIT2 (interferon induced protein with tetratricopeptide repeats 2)
- LOX (lysyl oxidase)
- CYTH3 (cytohesin 3)
- PLXNA2 (plexin A2)
- POTEF (POTE ankyrin domain family member F)
- ITGA3 (integrin subunit alpha 3)
- ASPH (aspartate beta-hydroxylase)
- TIMP2 (TIMP metallopeptidase inhibitor 2)
- RIGI (RNA sensor RIG-I)
- RPS6KA2 (ribosomal protein S6 kinase A2)
- DCLK2 (doublecortin like kinase 2)
- PLAT (plasminogen activator, tissue type)
- PTPN14 (protein tyrosine phosphatase non-receptor type 14)
- SEMA5A (semaphorin 5A)
- LRRC17 (leucine rich repeat containing 17)
- CD59 (CD59 molecule (CD59 blood group))
- ALCAM (activated leukocyte cell adhesion molecule)
- S100A10 (S100 calcium binding protein A10)
- COL8A1 (collagen type VIII alpha 1 chain)
- MX2 (MX dynamin like GTPase 2)
- CUX1 (cut like homeobox 1)
- RASAL2 (RAS protein activator like 2)
- RSAD2 (radical S-adenosyl methionine domain containing 2)
- CSTB (cystatin B)
- CCND1 (cyclin D1)
- TUBB4B (tubulin beta 4B class IVb)
- PKM (pyruvate kinase M1/2)
- SLC38A1 (solute carrier family 38 member 1)
- KRT81 (keratin 81)
- DKK1 (dickkopf Wnt signaling pathway inhibitor 1)
- TFPI (tissue factor pathway inhibitor)
- IL7R (interleukin 7 receptor)
- FMN2 (formin 2)
- SPDL1 (spindle apparatus coiled-coil protein 1)
- PCDH7 (protocadherin 7)
- KIAA1549L (KIAA1549 like)
- MAP4K4 (mitogen-activated protein kinase kinase kinase kinase 4)
- MACF1 (microtubule actin crosslinking factor 1)
- IFIT3 (interferon induced protein with tetratricopeptide repeats 3)
- LOC112694756 (uncharaterized LOC112694756)
- HSP90AA1 (heat shock protein 90 alpha family class A member 1)
- S100A6 (S100 calcium binding protein A6)
- FSTL1 (follistatin like 1)
- RPS6KC1 (ribosomal protein S6 kinase C1)
- PFN1 (profilin 1)
- SLCO1B3-SLCO1B7 (SLCO1B3-SLCO1B7 readthrough)
- CDC42EP3 (CDC42 effector protein 3)
- RNF213 (ring finger protein 213)
- FLNA (filamin A)
- PDIA3 (protein disulfide isomerase family A member 3)
- ISG15 (ISG15 ubiquitin like modifier)
- VCL (vinculin)
- SP100 (SP100 nuclear body protein)
- P4HB (prolyl 4-hydroxylase subunit beta)
- OASL (2'-5'-oligoadenylate synthetase like)
- BRIP1 (BRCA1 interacting DNA helicase 1)
- MBNL1 (muscleblind like splicing regulator 1)
- TPM4 (tropomyosin 4)
- SDCCAG8 (SHH signaling and ciliogenesis regulator SDCCAG8)
- MYADM (myeloid associated differentiation marker)
- SIPA1L3 (signal induced proliferation associated 1 like 3)
- MSN (moesin)
- DKK3 (dickkopf Wnt signaling pathway inhibitor 3)
- FRMD4A (FERM domain containing 4A)
- TPM1 (tropomyosin 1)
- L1CAM (L1 cell adhesion molecule)
- FNDC3A (fibronectin type III domain containing 3A)
- S100A11 (S100 calcium binding protein A11)
- ADARB1 (adenosine deaminase RNA specific B1)
- MAPKAP1 (MAPK associated protein 1)
- INTS6 (integrator complex subunit 6)
- IL1RAPL1 (interleukin 1 receptor accessory protein like 1)
